Set: BRD-K67100011_-666_HEPG2_6.0_h_10.0_um
Species: Homo sapiens
Database: Harmonizome dataset LINCS L1000 CMAP Signatures of Differentially Expressed Genes for Small Molecules
Set type: small molecule perturbation
Association: gene-small molecule associations by differential expression of gene following small molecule perturbation
Measurement: gene expression by L1000 assay

Increased expression (67):
THY1 ANXA1 TWIST1 CTSK ZFPM2 RCAN2 TMEM158 P3H2 NEB P4HTM DCN ANGPTL2 PRKCI HLA-DQB1 ABCC4 CD9 SULF1 CLCA4 CTBP2 HBD TRPS1 PPFIBP1 PLBD1 COL5A2 MYOF
PRKAR2B VCAN NOX4 COL3A1 LDOC1 TPM2 PDE4B SUSD4 CXCL11 JCAD TFAP2A MECOM TRIM22 CDC42BPA CA2 LTBP1 GPRC5B PLEKHA5 CD200 MME CHI3L1 CHN1 MYL2 COL4A5 CTSZ
CD36 CXCL10 DUOX2 WNT5A POSTN PFKM CAPN2 HMGN4 IGFBP5 TCF4 GMPR TRIB2 1060P11.3 CPA3 FBN2 MAOA PAGE4

Decreased expression (47):
- PRDX1 (peroxiredoxin 1)
- PRMT1 (protein arginine methyltransferase 1)
- DHRS2 (dehydrogenase/reductase 2)
- CXCL8 (C-X-C motif chemokine ligand 8)
- RNASET2 (ribonuclease T2)
- MSX1 (msh homeobox 1)
- ATP1A1 (ATPase Na+/K+ transporting subunit alpha 1)
- EIF5 (eukaryotic translation initiation factor 5)
- TGFBR3 (transforming growth factor beta receptor 3)
- CXCL12 (C-X-C motif chemokine ligand 12)
- BEX1 (brain expressed X-linked 1)
- RNF167 (ring finger protein 167)
- CASP7 (caspase 7)
- S100P (S100 calcium binding protein P)
- PKM (pyruvate kinase M1/2)
- STX1A (syntaxin 1A)
- QPRT (quinolinate phosphoribosyltransferase)
- CHPT1 (choline phosphotransferase 1)
- GNAS (GNAS complex locus)
- CALM1 (calmodulin 1)
- AFP (alpha fetoprotein)
- CD164 (CD164 molecule)
- TGFBR2 (transforming growth factor beta receptor 2)
- CX3CR1 (C-X3-C motif chemokine receptor 1)
- CRK (CRK proto-oncogene, adaptor protein)
- CCL20 (C-C motif chemokine ligand 20)
- APOE (apolipoprotein E)
- FABP7 (fatty acid binding protein 7)
- DKK1 (dickkopf Wnt signaling pathway inhibitor 1)
- SCML1 (Scm polycomb group protein like 1)
- SLPI (secretory leukocyte peptidase inhibitor)
- HSPD1 (heat shock protein family D (Hsp60) member 1)
- JPT1 (Jupiter microtubule associated homolog 1)
- LGALS3BP (galectin 3 binding protein)
- CEACAM6 (CEA cell adhesion molecule 6)
- PEBP1 (phosphatidylethanolamine binding protein 1)
- PDLIM2 (PDZ and LIM domain 2)
- APOC2 (apolipoprotein C2)
- MXRA7 (matrix remodeling associated 7)
- DSP (desmoplakin)
- TUBB (tubulin beta class I)
- ELP1 (elongator acetyltransferase complex subunit 1)
- HSP90AA1 (heat shock protein 90 alpha family class A member 1)
- AQP3 (aquaporin 3 (Gill blood group))
- PTGDS (prostaglandin D2 synthase)
- KRT10 (keratin 10)
- MARCKS (myristoylated alanine rich protein kinase C substrate)
